Organism: Homo sapiens
Source: Harmonizome dataset NIBR DRUG-seq U2OS MoA Box Gene Expression Profiles
Set type: drug perturbation
Association: gene-drug perturbation associations by differential expression of gene following drug perturbation
Measurement: gene expression by RNA-seq

Increased expression (14):
FAU, COX6A1, PSMB6, ATP5MF, RPLP2, TMEM258, BLVRB, RPS15A, ELOB, TZMP1, SNRPD2, ROMO1, TMSB10, RPS18

Set: AE-38-ZM08_0.1uM
Dose=0.1uM (Novartis)
